GSE225869 2 V 0 TEMOZOLOMIDE HUMAN
Homo sapiens, Enrichr library RummaGEO DrugPerturbations 2025

Study: GSE225869
Set type: genes differentially expressed after treatment with a drug or compound
Resource: https://rummageo.com/

Up-regulated or higher (1156):
SUGP2 C6orf62 DNAJB14 SCML2 RPS6KB1 RNF38 ADTRP NKX3-1 ABL2 HABP4 OTULINL MIA3 ARL2BP USP13 SH2D2A SEPTIN3 ATP2C1 BUB1 SHROOM1 UBQLN2 SLC35D2 JHY GRK5 CIP2A SFXN1
ULK1 KIAA0513 ZNF441 ENPP4 PPP1R15A NR1D2 DARS2 AUTS2 ASDURF SLC36A1 BRD2 GFPT1 GABARAP ADGRG6 PRDM4 CEP57L1 ACER3 SCML1 PRRG1 ANKRD52 PTBP3 NBPF10 SGCB DHDDS FBXO45
TUBB4B SP140L TMEM132A TOP1 SRXN1 STXBP5 ERAP2 CKAP2 ALG5 C21orf58 ORC6 ARHGEF6 RAB15 C5orf15 FAM13B ANXA5 CHEK2 RFWD3 HCFC2 TRIM62 NECAP2 IL13RA2 TBC1D4 ABCF1 TSC22D2
PHF8 CDKN1B TBX2 SLC1A4 SGO2 PRKD2 COL4A1 ELL2 CNPPD1 REEP1 AXL MCL1 ELOVL4 FXYD5 ABCC5 PTP4A2 YPEL5 TDRD7 INTS7 ENPP1 TCF19 TNK2 ATP2B4 CCNE2 VPS13B
ELMOD1 MAP3K20 ARL8B TNFRSF9 LENG8 DPY19L1 KIF23 UBR3 ADAMTS4 GOLGA8R SPTLC1 ZSWIM5 AP3M1 C2CD2 HECW1 IL4R NEIL3 SLC37A2 MAN1A1 PAG1 CHST11 COL4A4 EXOC6B SLC39A9 ULBP3
TRAF1 IRF1 SYNRG ZNF773 TNS1 MCAM PTPRF MSH3 ITPR2 SDK1 YTHDF3 FYCO1 GTF3C3 PTGFR DCAF10 WWC2 MTMR2 UBE2V1 GAD1 PLCXD3 PPP1R15B HMGA2 TMX3 TRIM44 IER3IP1
DRC9 EGFR ILDR2 PBX3 PABPC1L2A BMPR2 AFAP1 TMEM106A EPDR1 DENND3 CCDC88A KAT2B MAN2B2 ANKRD33B CACHD1 CCDC142 PTHLH ZBTB10 IFNAR1 SPATS2 ASPH KATNAL1 MOV10 IL6R PTS
AP4B1 TFAP2A TIPE3 CPEB3 BIRC2 BEND7 ADARB1 H2AJ KDR PPP3CA TMPRSS4 ATL2 HLA-B ZNF84 ADAMTS14 AGO3 MCM6 OSBP2 TGFB1 GNS PLEKHB2 ZNF483 ITGA5 PDE10A REEP3
ZFP30 EMC2 MARCHF7 ITGA1 UBN2 DYNLT3 SOD2 SLC4A8 NEDD4 GALNT2 BCL2L13 LRRC58 SMTN MEAK7 GJB2 LTBP1 HYCC1 STK32A KIFC3 IQGAP3 ULBP2 CNEP1R1 DONSON OLFML2B F2R
STS IMPA1 APLP2 MAMDC2 FNIP1 CTRB1 ADAMTS9 CDC42SE1 KBTBD11 FAM234B TLR6 ZWINT RGS17 RBM24 ATF3 BTF3L4 GPRASP2 MPHOSPH9 ACVR2B SOCS2 VPS36 RORA FKBP5 SCARB2 ZNF583
BCAP29 NR4A3 RPE65 EIF1 ST3GAL5 TOP2A ERCC6L TAPBP DDX52 PPIP5K1 SHE DNMBP CPA4 AFF1 ARL6 EGF LONRF1 TAF9 BIRC5 NUCB2 SERPINA6 SLC46A3 E2F7 RRAS2 WBP1L
FNBP1 BAG2 RETREG1 GPR135 SATB2 NUTM2D OGA GADD45A RACGAP1 LRRC17 ERLEC1 DNM1 CEP43 APOLD1 CEP135 CBARP S1PR3 TMEM65 CHMP2B NEK1 ARHGEF40 MOCS2 ARF6 DCBLD2 PSMD11
MAP1S ABCD3 CLEC2D SOX30 GADD45B CCNI DPY19L2 LPGAT1 SENP2 CDC42BPA ANXA7 PBRM1 TXNL4B HERC5 TRIM26 CCDC50 NEK2 DNAJC9 PXDN PDGFA CERS2 ACSS1 EDEM3 ZNF10 DCAF7
SAMD4A ZDHHC18 METAP2 HCCS ERO1A ARFGEF1 GSDME PHLDA2 SCOC KIF4A STRIP2 PPP2R2A DCAF8 RAP2C CEP85 GEN1 RNFT1 GIT2 EIF4E3 BTN3A1 SNED1 ZFYVE9 RCHY1 PEA15 CLASP2
NAV1 KIF5C MESD AVL9 LPIN2 DCTN4 PLS3 ZFHX3 USP14 PALM3 ZC3H12C DEGS1 TTPAL SRPK1 SERINC3 MGLL THY1 SLC16A10 TAF13 UBASH3B MAP3K14 PER1 CAPRIN1 PTX3 TMEM265
USP36 FEZ2 GSKIP ARSD BLZF1 PPP1R3B NDC80 C17orf78 TACC2 HMMR TTK ERO1B ERCC6 SPHK1 TLR4 TAS1R3 ASRGL1 TRANK1 PSMD2 ZNF227 LPCAT2 GET1 RUMY2 VPS54 NEDD1
GBP2 FOXC1 MICA PIM2 COL6A2 TSPAN9 ERGIC2 PHLPP2 ANKIB1 TSPYL2 DENND4C NDEL1 ATL1 C17orf58 MICAL2 FUT4 SKA1 TNRC18 TMEM245 GCH1 SLF2 FGF12 NUDT12 SHTN1 SH2B3
DCBLD1 TTF2 MAPK1 UBE2C BLOC1S2 SLC45A4 LATS1 IER5 FHIP2A TRAPPC14 NT5C2 MTOR B4GALNT1 NBPF20 C6orf47 SLC25A25 OR10H1 FUCA1 RELB TIPARP SLC16A2 KLHL23 DKK3 CRLF2 FZD6
SLC39A8 CREB5 CDC25B DCUN1D1 TMEM255A NT5E STOX2 LDLRAP1 ATP2A2 USP48 WNT5B TMOD1 NAA15 B3GLCT ABR TVP23B KLHL4 SLC9A7 CMTR2 SEPTIN8 PGM3 PKDCC EGR1 TRAPPC2 CDV3
CFL2 DUSP6 SLC25A42 TJP2 ILRUN ZSWIM6 CLSPN ZNF45 NCAPD3 EPHB2 LSM11 SMG5 FBXO48 LYRM1 CHGB ZNF93 MOXD1 MBOAT2 STIL STK24 LPL KCTD20 FNDC3A ELOVL7 CD46
SRPX PPM1K ADCY9 RAB23 TSPAN5 APOL2 TARDBP QRICH2 CNTROB MAP7D3 CPEB2 KRABD5 CHST15 NFKB2 ETV1 SAR1A ARPC1B SPARC CARNMT1 FOSL1 C10orf88 TRPC1 DICER1 FRMPD4 MOGS
TYRO3 LRATD2 CASP6 CKAP2L GANAB PLCL2 SOCS4 SFRP1 WASL ZMYM2 ASF1B ZNF641 HINT3 STARD8 HSP90AA1 MRC2 CXADR SPIN4 TTR RNF182 MIER3 DEPDC1 DGKG INTS8 DMXL2
RRBP1 STX12 FAM217B ENAH OPTN CSRNP3 ZDHHC2 NTNG2 UHMK1 RBM15B TXNRD1 AFF4 ACVR1C ATL3 DOCK10 ASAP1 STXBP3 C4orf17 TYW3 CAMSAP2 ZNF791 MARK1 NFATC3 PYROXD1 P2RY1
WDR17 HECTD2 MBNL1 BAIAP2L1 GPRIN1 RALB NAV3 GBP5 WEE1 PGBD1 CDCA8 DDAH1 FARP1 HIF1AN ATG16L2 MICAL3 SLC41A2 LARP4 CLIP1 EIF5A2 SYT1 EFR3B WSCD1 CSNK1G1 MYO10
SYTL2 RNF157 NAV2 LEF1 TNFAIP3 SNX14 BCL11B CHMP7 MYO5A NQO1 CENPI PLCL1 SCLT1 B4GALNT3 FZD9 ZNF697 WNK1 TAF7 ULK2 PDLIM7 CASP4 TMEM131 AMOTL1 NLGN1 TM7SF3
AUP1 NRCAM GPR180 STXBP4 BRIP1 MAMLD1 PDE4DIP CEP78 GTSE1 TUBG1 PKP4 HIPK3 NAGK PHTF1 BSDC1 GPAM CRY1 KRCC1 STMN1 TLCD4 STX11 RAPGEF6 MT2A DZIP1 ZNF440
ZBTB38 HSPB8 RPUSD4 ATP1A3 KIF11 CAPZA1 PPP1R2 RAPH1 ANTXR1 MORC3 MCM8 STX3 ANKLE2 ATF7 WIPF3 GAS2L3 PAX8 LDLR GLYR1 GLMN ZNF528 MILR1 TNKS ANXA6 CTNNAL1
ADIPOR2 MFSD11 ADAMTS12 KLC1 RNF6 STRADB FYTTD1 PPM1H ANXA2 LIFR SMURF1 MORC4 SOAT1 BMAL2 HEG1 NTN1 MOSMO SLC25A1 BIN1 DSE AGAP9 HBEGF TBCE USP40 FAM111A
SH3GL2 HOXB9 MXD1 HIPK2 ZNF699 RNF213 RCAN2 HACD3 ERRFI1 SYNJ1 PLAU DHRS2 ADAM23 COL4A5 SPPL2A MINPP1 CCNG1 CDK12 ADGRB2 SPRED3 PALM2AKAP2 FIG4 STK33 RNF223 DEPDC1B
SQSTM1 CDAN1 SIKE1 TMOD2 CDKAL1 IGF2R HS6ST2 ITGA2 AFDN TEAD1 SLFN5 SERPINE1 KAT7 MC1R DNAJC6 KDM5B PRKCSH AGA GNPDA2 ARSJ LRCH3 STK40 AREG ERMP1 ANKRD62
SLC7A11 GBP1 USP21 CDCA3 COL4A2 EVI2B FKTN AGO4 ATP10D IL1A SFMBT1 SERINC1 ZBTB18 P4HA2 SPATS2L KLHL42 TTC4 PLCH2 AGPAT3 SERINC2 UNC13B ODF2 CDC27 POLK ROCK2
TPST1 SNX16 ENO2 GLIPR1 LMO7 N4BP1 CELSR1 TRAM1 SRGAP2B RFFL TGM5 ADAM12 H3C7 GRB10 AKIRIN1 PPP1R18 BRWD1 KIF14 BNC2 SNAP23 MFAP3 FTL TPST2 TACC1 PLEC
BAZ2B SPATA32 PEX19 THOC1 PRICKLE2 PARP4 OSGIN1 PROS1 HLA-C FN3KRP PIP4P2 SLC12A4 DHX34 NCOA3 IGF2BP3 DMBT1 TSC22D1 AASS ETV5 FASN JPT2 NBPF14 ADAM19 FAM3C RUBCN
FGD6 MMP1 CDK17 BLTP3B ITSN2 FAM91A1 CSF1 GJD3 SRGAP2 ZNF106 BHLHE41 RPP14 CAPRIN2 RASSF8 UBQLN1 PLAGL2 LAMP2 TRIP13 S100A11 NFAT5 LRP11 LIMA1 CXCL16 KHNYN ZNF83
CGGBP1 SHC4 ELOA SNTB2 ITM2C LPXN TNFRSF4 CXXC1 KPNA1 TIAM1 ZNF107 SIRPA RNF114 PPP2R1B CAB39L NEK9 PLBD2 ERN1 MAF1 MTX3 TMEM50A SUDS3 KLC3 CROT PNMA1
RTCA R3HDM1 GLIPR2 TNFRSF12A HTR1D FOXJ2 PLIN3 EOGT BCAS2 AGFG1 SH3RF3 ESYT1 THSD1 KANK1 CDYL2 ATAD3C USP53 MAN2A2 AP4E1 GFPT2 CDCA2 PKIB JAK2 PLD4 G2E3
RFTN1 NCAPG CALM2 ZNG1A PDLIM3 ANTXR2 SIRT1 ZNF681 WASHC4 HAT1 ATF5 CORO7-PAM16 ZC3H6 DPY19L4 RHOBTB2 ZNF266 AAK1 RORB ZNF569 SLC20A1 FXN RPS6KA6 L1CAM SNX10 KLF6
PRKAA2 INPP4B LHX1 UBAP1 ITGB1 ARHGAP19 TNPO3 MYBL1 CYLD ADD1 PCM1 LANCL3 GGNBP2 CNTNAP1 RRM2 RGPD1 LYST KMT5B NANS ICA1L HAP1 CPNE5 TUBB6 BCAR1 CCNF
SH3GLB1 VPS13A GNLY AMN1 ZNF367 BRPF3 PAIP1 CYTH2 TUBB3 RTN4 RRM2B UAP1 CRACD ANKFY1 MAPRE2 MFHAS1 FSTL1 YWHAB NPLOC4 PLEKHH2 TAB3 CLCN4 RC3H2 PICALM LAMB1
CD274 MAPK9 NBPF26 C2orf42 C5orf22 CPEB4 PPP2R5A RAB3B HAPLN2 RRP36 TMEM40 SMAD9 SESN1 YLPM1 NFATC2IP MAP2K4 TMEM38B TFPI CDC5L CORO2B HSPA12A ZNF140 DHRS7 ZBTB11 HOMER2
RHBDL3 B3GALNT1 FHDC1 CRYBG1 ZNF184 FMN2 ARPC1A NUDT16L1 CTTN RND1 MYH7B SERP1 ATXN1 C1orf21 POLR2A NKIRAS1 ASAH2B KIAA0232 ADGRE1 ZNF134 FOCAD RNF111 PRKAB2 FLII SVIL
RASSF3 CLIP2 TRPM7 STOX1 ETS2 TGFBR3 PLA2G4B TMEM71 PITPNA POU2F1 SMURF2 UBE2A ELAVL2 LANCL1 PPP6R3 SHCBP1 GNPNAT1 LRP8 ANLN PGAP1 TMEM154 BRCA2 BICC1 ALDH9A1 ZNF582
MATN2 LHX4 AFAP1L2 NIPA1 PGM2 POC1A EXOC6 DYSF DNMT3B SUPT20H RAB11FIP2 OSTM1 PTPN4 CDK6 SPAG9 ZDHHC21 FAM222B RRAGC FAM114A2 MTMR12 ABHD3 SP8 ITGB3 ZNF268 CAMK4
CYB5R1 MSRB3 CTSB ETFDH MELK BACH2 PRC1 SETD1B PATL2 KIFBP FZD5 NDFIP2 WDR62 PMP22 PNRC2 PAIP2B DCP2 NEO1 SGMS1 CHD8 RAB3IP YBX3 MAFF SP2 ANKRD26
ARL6IP1 PPM1E DNAJC24 EPS8L1 CHST2 CD82 CMTM6 RAB6B ZNF331 GPR176 CCN2 INTS6 TMED8 TRAF3 NEU3 SEPTIN2 GOLM1 GATA3 WHR1 WIPF1 DNER JCAD BIRC3 PROSER3 ZNF610
YWHAG TTLL7 CLIC4 ROBO4 MANEA PRKAG2 C4orf54 ATXN7 CGNL1 NCEH1 TOP3A HGSNAT CTRB2 MAP1LC3B DNAJB4 RHOBTB3 ARID1A KIF24 RABL2B PARM1 TMTC3 SLC1A3 PDE12 SPOPL RAD51AP1
FRS2 SRSF6 MASTL CXCL10 DNAJC13 REPS2

Down-regulated or lower (1496):
HNRNPC, RPL18A, CRELD1, NBEAL2, SDF4, PPP1R14B, DTX3, RNF150, DPEP3, WASF2, PYGL, PCOLCE, ADGRL1, MED12, TIMP3, EIF3B, ZFAND5, CBX6, TKT, DHCR7, NACC1, GTPBP4, RPL15, PPP1CB, SLC25A6,
MSH6, GFOD1, AK2, KLHL13, EPS8, NNT, SERPINF2, ILF3, AKR1A1, STAC, SORBS3, PDPK1, PHLDA1, TSPAN32, FOXRED2, C3, TTC28, OSTC, EIF3C, TMX4, SNX8, LUZP2, CCDC25, UTP4, AOC1,
NOTCH1, SLC38A11, RHOB, CLK3, ITGB4, RCOR2, EIF5AL1, DENND2A, KRT15, AAAS, SLC2A12, NASP, KDM2B, TRAPPC9, LETM1, CCDC85C, LTBP3, PLEKHG5, IMPDH1, CDON, RARG, FAM53B, TNS4, FGFBP3, SELENOF,
CNN2, POLR2B, RPS3A, SLC33A2, NHSL1, MCCC2, SPDL1, ATP5F1A, NADK2, KIF1C, CC2D2A, MRRF, COQ8B, ARHGAP35, PFKFB2, LAMC3, TNFRSF19, MPLKIP, ARHGAP12, APP, MTHFD1, ST6GAL1, DENND2B, MAGED1, UBE2N,
EIF3K, SIPA1L3, ABCA3, PES1, RPL5, AFMID, ANGPTL1, PITRM1, TP53I11, EIF2AK1, TAC4, DMAC1, LMNB2, HNRNPUL1, LPAR6, CPOX, LEMD1, TNS3, VEZF1, BABAM2, EEF2, TMEM248, IFT46, RNF126, ALPK2,
SNX13, TGFBI, SOX5, ERC2, LOC102724428, BLVRA, ACY1, VDAC2, PTCHD4, MALT1, SRPX2, IGFBP4, BCL2L1, TRIB1, EZR, PDIA6, NAT14, BLVRB, RPS6KA2, GPM6A, FOXO6, SLC12A7, RNPEP, IQCK, ZFP91,
MED24, ETF1, P4HA1, MTUS1, C12orf75, FBXW11, KRT81, ST3GAL1, PAFAH1B3, GRSF1, ENO1, LTBP4, ZNF326, CALU, GALNTL6, LIMK2, TANC1, PDHX, STON2, STK36, HDGF, ATP1B1, PLCH1, MARCHF9, SMC1A,
CRTAP, FADS2, ZMYND8, A4GALT, DPH5, SOX2, ATXN7L3B, C11orf71, GPD2, BDH2, SSR1, STMP1, CERS4, DCTD, FBL, LRPPRC, B4GALT1, NFIX, B3GNT2, EFNB2, TAF6, GABRQ, PLXNA2, PPP1R1B, RAI1,
PPT2, KCTD3, CDK11B, SPARCL1, HACD2, ANGPTL2, SNX5, SEMA3C, MLLT1, WDR46, PPFIBP1, PHB2, RBM38, MKRN1, CKAP4, EPAS1, COL11A1, SERBP1, POLR1D, NUP93, SOCS5, HADH, FASN, PSD4, SLC25A23,
ZNF358, PDCD2, ETHE1, EFHC1, IGFBP5, CHCHD6, CS, FZD1, GLUL, RGMA, ARID5B, CDC42EP3, COL1A2, PHYHIPL, CPQ, SF3B1, C8orf33, SRSF1, SYNM, PCIF1, HNRNPD, PAFAH1B1, PRSS12, SCPEP1, VAPA,
TPI1, AIMP2, ATP6V0E2, NGRN, PLSCR1, HDLBP, BOP1, UBP1, TMTC1, KLF3, PZP, RACK1, CAPNS1, NOL4L, C1QTNF1, FBLN1, BRK1, XRCC6, MFAP5, YIPF2, S100A4, ATF4, NADK, ZBTB7C, ZFAND6,
VEGFA, BSG, IGFBP7, KARS1, ADGRL3, RPL22L1, TXNDC5, LDHB, PIPOX, YARS1, LIMCH1, CHMP4B, SLC2A1, PRLR, EXOC4, CELF1, ETV6, TTL, TNFRSF1A, TP53INP2, NUDT3, UBXN1, PCSK5, SERPINB8, ZDHHC3,
AIFM1, EIF2S3, KCNJ3, NUAK1, E2F2, EEF1A1, SLC35B1, SEPTIN9, CDCA7L, POU2AF3, SMPD3, RASSF2, RLF, PIK3AP1, MUC16, KRT5, ZBED3, PRDX5, SP3, IPO7, TET1, BTBD3, EPB41L1, CCDC106, MAP4K2,
GSN, WDR74, HNRNPA0, ECH1, RUNX1, PITX1, NDUFV1, SLC25A5, NID1, PDS5A, LGR6, SSBP2, PITPNM3, WDR82, TSPAN13, TBC1D9B, EIF4H, ACTR1B, STING1, BHLHE40, KRT13, TMEM106B, STT3A, ATP5F1B, GJB5,
KDM1A, PDE7A, SLC39A1, KLK10, CHD4, NUDCD3, HR, RNMT, PCDH20, NRP2, SLPI, UBE2J1, NAB1, COL12A1, ATP1B3, PURB, DEAF1, PRCP, ADD3, CSNK1G2, NPM1, ACTG1, RPL18, CIAO2A, MSI2,
SLC68A1, NOB1, GDI2, YIPF3, VHL, TBC1D10B, NDST1, ROBO2, DISP1, SUPT16H, NHS, TUFM, PRDM1, KCND3, KCNS3, JAKMIP2, ALDH3B1, TSHZ1, EIF4A1, PGAM4, AGER, PLXDC1, ZNF436, AKR1C3, JUP,
KRT8, RBMS2, RNF168, TCP11L1, POLR1F, DNAJC22, MIMS2, ZEB1, GNL3, RFC3, MAPRE3, CEBPA, COL17A1, KITLG, ELOVL6, XPOT, NUAK2, PRR16, CTBP2, RTF1, CYTH3, TMEM63C, COLGALT2, PTPRA, SH3BP5,
THRA, NACA, SNTB1, RETSAT, PLEKHS1, AHCY, TMCC3, HDAC3, GPC1, ATXN10, LAPTM4A, EID1, ATXN3, IRF2BPL, CHD3, CD44, LRMDA, AGO1, STK38L, RPS5, FRMD3, MIURF, STK11IP, FGFR3, DPP7,
HMGB3, GOLGA7, GRID1, ARHGEF7, FGF13, RPL10A, PFKFB4, ZBED11, JRKL, HNRNPK, IFT70B, RPS8, WDR5, FSTL5, ANP32A, RPLP0, SEC14L1, SLC7A1, LYAR, LBR, EXOSC7, PPL, PTPRR, PFN2, KIRREL3,
TMEM167A, GLOD4, CASK, FBXO7, GOSR1, NUMA1, MYC, MIER1, CA9, DHX15, TADA3, NPIPB9, NUDT15, SLC44A2, PRSS23, UBE2H, ZNF362, RBM3, SMIM44, ARHGAP9, BAG5, SLC38A2, OTOP1, BMP2, TSPYL4,
TSPAN14, CD24, BCL6, DCPS, LARP1, GTF2IRD1, IGFBP2, HAUS4, B4GALT2, MAPKAPK2, GNPDA1, RPL7L1, ARRB2, BOC, ATP5F1C, PCDHGC3, KCNK2, CCNG2, SGCD, CHRDL1, ZNF462, TIMP2, CNBP, SSRP1, STON1,
CALHM5, PRMT1, PRPF40A, PCF11, SLC7A5, EBPL, HDDC2, KCNB1, NONO, LRIG3, KLF5, NLGN4X, TOX, REV1, MARVELD1, ST6GALNAC4, CYBRD1, PDLIM2, SINHCAF, HNRNPDL, KLHDC8A, MTCH1, TOX3, IL1R1, SFXN4,
AHNAK, SART3, GART, CDCA4, TGFB2, TRERF1, MYO5C, CH25H, UBA2, MCM5, TOMM20, PLEKHB1, NOP53, RARB, BBOF1, CAV2, GPR161, TCOF1, CAV1, CCT5, RIPOR2, SUCLG1, ABCE1, LRRC8D, LOX,
SERPINF1, NAP1L1, SMARCC1, SLC39A10, CEMIP2, ZRANB3, NANOS1, DHFR2, RCSD1, TTC7A, UNC93B1, INPPL1, ZMIZ1, TXNDC15, PPP1CC, ANXA8L1, IVNS1ABP, MEIS1, ESYT2, MAP4, CLDN1, ASTN2, MCUR1, PFAS, MSLN,
PA2G4, LYPD1, TMPRSS2, DDIT4, CAPN1, ZNF213, HEATR5A, DTX4, GABRP, OAT, LDLRAD4, SLC35E1, FBXO27, RANBP1, PUM2, UTP25, HSPA9, MECP2, POLE3, PTPRK, FRMD4A, PLOD1, DPP3, CANX, VSNL1,
PELI1, EIF4A3, LHPP, SRSF8, CRIP2, OGDH, AOPEP, TMT1A, WNT5A, MTPN, PSKH1, SERPINB5, TPBG, LDOC1, CCNA1, EIF4B, NUDT21, STK17A, TCF7, ABCA13, HDAC2, SYTL1, ANXA3, KRT80, PGM1,
LDLRAD3, FOLR2, ASIC1, CDK2, POLA1, METAP1, NRM, SPCS3, CDC42BPG, ASTN1, HMCN1, MEIS2, HIP1, SREBF1, TBL1X, APBB2, NSA2, ZBTB26, MTURN, B4GALT5, MAP2K6, UNC5B, GHDC, DDX24, POLD2,
SCNN1A, SNRNP200, PDHA1, APEX1, GFUS, CD9, ADAM15, PROC, VASP, RECQL, ZFP36L1, CALD1, EIF2B5, EARS2, ROBO1, GJA1, LRBA, SYBU, TENT5A, DNPEP, KRT16, NUCKS1, CPNE1, RCAN1, ATIC,
G3BP1, STAU1, DPYSL3, ACOD1, SOX21, IGF1, NIPSNAP2, PCDHGA1, URB1, GNG4, NANOS2, FKBP9, EDN2, SESTD1, MAPK1IP1L, PLEKHA2, KRT18, CLDND1, PRPF19, ACSL3, CXCL14, PTPRB, EML3, MYL6B, AGAP1,
ISY1-RAB43, PLXND1, NRAS, SLC11A2, PRRX1, TRAM2, SNRPA, DDOST, CMBL, KIAA1143, ADAMTS1, HMGN4, TMED2, LMCD1, RFC4, ENOPH1, PGRMC1, PPRC1, KICS2, GTF3A, BNIP3L, PAQR4, ADGRV1, CALR, CCNA2,
BMPR1B, SOAT1, RPL8, LAMB3, RPS24, RIN2, TCP1, MFGE8, TMEM143, KDELR2, MINDY4, PYDC1, FABP7, GASK1B, NFE2L2, KIRREL1, AMOT, PSMD10, ABLIM1, COBLL1, MCC, FOXM1, TP53, PGK1, PRUNE1,
YBX1, OGFRL1, RORA, IFT70A, NUDCD1, ASAP3, MRPL36, PORCN, PYCR1, DKC1, PDIA4, TAPT1, TMEM128, UPK3B, EEF1G, DKK1, NQO2, ASS1, RPL13A, GLRB, CAVIN1, PIK3R2, CERK, PCLAF, PODXL,
FMNL2, DTD1, TOM1L2, RPF2, ARL4C, ST13, KNTC1, KCNQ5, CUEDC1, SMARCD2, AGBL5, NDST4, MISP, ZNF146, PLK2, RPL4, CTDSP2, REEP5, FKBP7, ELAC2, CDC45, EPHA5, NAGLU, RIN3, RAD23B,
GABRE, LOC102724023, HPSE, SUMF2, AK3, TMEM100, PI15, SLC37A4, SOX9, POGLUT1, AARS1, MORF4L2, HMGB1, RPL36A, SRSF3, NEK7, RABGAP1, TK2, CSRP2, TOP1MT, ABCC4, HSPA5, MUC5B, XRCC5, CPNE2,
AEBP2, DSG2, CALB1, LRRC8B, CDK4, SLC6A9, PCCB, TAF1, PEMT, HSP90AB1, FRAS1, TRAF7, GLIS3, CTSD, ALDH7A1, DDB2, GMDS, ANKRD50, SEMA3A, SLC4A11, ZNF532, TRPS1, SYNCRIP, MEOX1, PLD2,
RIMKLB, CBX1, ERBB2, CLPTM1L, PTPRU, SREBF2, MRPL16, UBTD2, POSTN, PTPRZ1, PHLDB2, HSPG2, MCM3, LASP1, HSP90B1, ZNF428, HNRNPH2, CDH5, RNASEH1, TMEM165, GINM1, HAS2, OPLAH, MRPL12, RAD21,
MAP3K12, TMEM214, SDHD, MBNL3, CAPN8, NUP107, LGALS3, COXFA4, RIOK3, SDC2, RAB2A, PDGFC, UPRT, VLDLR, TENM2, CTDSPL, PABPC4, AGPAT2, TRIM2, STAMBP, TSPAN12, CD109, IMPDH2, NUCB1, SND1,
TFCP2L1, EIF3M, PDGFB, TRAP1, LFNG, TP63, PFKP, STX10, SMIM29, EPHA4, LRRC41, PLOD2, BTG1, LDB2, C6orf15, NOLC1, GSE1, MXRA8, BMF, TRIB2, WIF1, SPTSSB, IRAK4, ZNF385D, CP,
FBXO4, BDNF, PRPS2, THAP12, RPSA, NTRK3, CCDC6, PDCD6IP, PREPL, BTG3, MED28, PABPC1, SHMT1, TBL3, MCM7, GVQW3, GTF2H3, RPL14, CDH11, XPNPEP1, MTHFD1L, CARMIL1, PHGDH, RBBP4, PMEPA1,
MRAS, MYBBP1A, SEMA3B, ARRDC3, ANXA11, SURF4, CREG1, BUB1B, ADSS2, CLSTN1, RALGDS, PIK3CA, THEMIS, NEK6, ACO2, EIF3L, FOSL2, ENHO, COL8A1, DOCK11, CHN1, ARMC6, FEZF1, MCFD2, KRT14,
CSNK2A2, KLHDC3, LRFN4, CORO1C, PFKL, CAVIN2, NDRG1, SET, DNAJB11, DHX8, TULP4, RSL24D1, KRT6A, UQCRC2, CCNY, DAZAP2, WARS1, YWHAZ, KRR1, LAYN, PRDX1, CUEDC2, CTSV, CHST1, PRSS35,
SOSTDC1, SPOCK1, MARCKS, APH1A, ARHGAP29, ITPK1, PM20D1, RBM6, RPL19, STARD3, TSLIG3B, PPM1G, LTAP1, KLHL5, GNG5, CTSF, CDCA7, DPAGT1, DNAJC5, PTPRG, APIP, TIMELESS, PBX2, PARD3, EIF3H,
LMNA, SLC12A2, NRN1, STAT3, RAI14, RPL11, RAB30, BACE2, ESRRA, NTRK2, NSMAF, VPS52, DLAT, TMTC2, ITPRID2, PRPF38B, ADA, TLN2, MYO5B, BACE1, GBE1, DHCR24, TCN2, H1-0, ALDH18A1,
MT1X, SDHB, SHISA9, GJC2, ACTN4, SPAAR, LRATD1, STARD7, NEDD9, RPS7, SIGMAR1, AGPS, DCP1A, TEX9, EBAG9, ATP1A4, FTH1, NCOR2, CHCHD5, CSNK2B, RPL7A, BNIP3, CCT7, GHITM, RAB31,
TNNC1, HIF1A, SLC38A1, SORL1, ZMYM3, TBC1D16, LPCAT4, NHSL3, BICD1, SSBP3, STOML2, KIF3B, MAML2, NUDT22, SLC31A1, HDAC9, MUC6, CNN3, IL1RAP, SCD, PDCD4, SSH2, PDIA3, FBN2, CHIC2,
SH3PXD2A, MPP3, RND3, CBX5, PLXNB2, NUDT8, FGFR2, RERE, ACOX1, WDR75, RPS4X, UCP2, RHOBTB1, ZNRF3, EGLN3, LMF2, SLC20A2, PALD1, SDHA, COPG1, GARRE1, RPL7, FOXK2, SAMD1, RNF145,
GNB1, MRPL13, MEST, EPB41L2, BGN, ERGIC1, LMO4, BRINP3, PRR3, NTN4, RYBP, ITGB8, UBE2I, SYNC, ABCB6, ANKMY2, PCNA, KRT4, PCDH9, MAPK8, OSR1, LSAMP, LAMP5, G3BP2, VAV2,
SPTLC3, TNFSF10, AKR1C1, MTRR, PACSIN3, GLI3, BCL11B, PLXNB3, PPTC7, GID8, ATP6V1A, TRA2B, BAZ2A, PXDC1, BTG2, CHML, ALPP, ZNF248, AKAP13, UBE2R2, PTEN, EPRS1, EFEMP1, IMPA2, WWC3,
WDR76, KLF13, MUSK, MEGF8, PDCL2, GNL3L, AIF1L, SCG2, AKT1S1, TMEM231, SPRY2, STK11, EPB41L4A, IGFL4, IRX1, IL7R, PLEKHA1, KIAA1671, ABCC3, COPB2, NCBP2AS2, HNRNPA1, SLIT3, ADAM17, ZNF524,
PHLPP1, GNAS, MANEAL, MYO1E, TPD52L1, SH3PXD2B, TLN1, SCD5, LOXL4, FAT4, TMEM94, TMEM25, NCOA3, SUCLA2, ABCC1, NBEA, ZNF512, STK16, RARA, NREP, ALDH3A2, ARHGAP22, MIF4GD, CYB5R3, C2CD5,
NCR3LG1, KLHL29, RHOA, WDTC1, CDC42SE2, CHST3, FTSJ1, PTMA, SPPL2A, CACNG4, COA5, ARPIN-AP3S2, ARL6IP6, PRXL2A, LTN1, MARCHF3, PINK1, VARS1, STK38, CTNND1, CALCRL, DYRK2, MRPL19, PCDHGA5, DUT,
KCNJ2, CARS1, CPA6, TFAP2C, ZNF488, SF3B2, DGUOK, CTDSP1, PALLD, NUDT4, HNRNPF, ADAMTS15, GINS2, SUCLG2, ZNF22, NEBL, CARD6, RPL23A, MGAT5, EIF4A2, CIRBP, SERTAD4, ZNF608, GINS1, PAICS,
GAB2, RNF4, REPIN1, CHMP2A, SEMA5A, ALDH3A1, EPS15, BRME1, DIPK1A, WNT7B, BCAT1, RNF43, EIF3E, TSHZ2, DARS1, H6PD, LPAR1, CASC3, TPM3, CAMK2N1, LONP1, ATG5, HS3ST1, KRT19, ARHGEF9,
TLE5, SPATA20, TYMS, ZNF639, SIPA1L2, RPS28, CHMP1B, SLC38A3, LNX1, SFTPA2, KCNN4, HEXIM2, MYOF, ADGRG1, PRR11, PLBD1, TNFAIP2, MMACHC, RPL3, CCN4, ARHGEF4, SH3D19, QARS1, GLIS2, CHORDC1,
SH3BP2, HSPD1, PCDH18, PAPSS2, ENDOD1, BTN3A3, SERPINH1, LRIG1, TSPAN6, OSBPL10, ALDH16A1, EI24, PDAP1, SPECC1, DGKA, PYGB, PCDH7, NUP210, PRRC2B, AADAT, CNNM3, TUBA1B, HDAC7, RAB28, PARP1,
ARL6IP5, FERMT1, HIRIP3, DIO2, ACACA, SLC35A4, CSRP1, UQCRFS1, TXN2, VMP1, PLA2G6, DDR1, GLYAT, TTYH3, ELF3, EPHA3, KCNK5, COL14A1, GALNT5, RILPL2, HPN, SV2A, TPD52, VDAC1, RPL22,
PTBP1, TRIM29, RBMS1, POLD1, EHF, SEC61A1, HEY1, GAS2L1, LRP1B, MFAP3L, NECTIN1, ARGLU1, RCC2, SGCE, SYT12, NR3C2, HOOK2, FRMD6, RPL26, ZNF706, RPS2, ATAD2, BZW2, CNOT12, AKR1C2,
ASB1, VEGFB, MDH2, ST3GAL4, PDZRN3, RPL6, PPARGC1A, PLCD3, ALDH1A1, SLC6A8, KHDRBS1, CEBPG, TWIST1, DIP2B, BECN1, YWHAE, F8, ANXA1, FBXO36, ATP5PB, C1orf116, RNF144B, DDR2, ABCA2, SOX4,
VSIR, FAM32A, ANKRD1, ALDOC, RPS6, EPHB3, SERINC5, LGR4, LRRC4, SUSD6, VCAN, KCTD12, SELENBP1, ALCAM, RTN3, EEF2K, HYOU1, STC1, FAM13C, IST1, CTNNB1, ZFR, SMIM3, VOPP1, GCLM,
WDR81, INCA1, SLC25A3, GAPDH, OAF, SLC18B1, PDGFRA, PFKFB3, LMNB1, GRAMD4, H2AC25, TCF7L2, FBXO32, ARHGAP18, MCU, VPS51, MAGEF1, RMND5A, TOMM22, HHLA1, NDC1
